Organism: Homo sapiens
Source: CM4AI KOLF21J CRISPRi Gene Perturbation Atlas, Harmonizome

Up-regulated genes (280):
A1CF, ABCG4, ABO, ACAP1, ADAMTSL2, ADCY3, ADCY4, ADGB, ADGRG1, ADGRG5, AGBL4, ALG1L2, ALPP, ANHX, ANXA2R, APOA2, ARMC3, ARMS2, ASGR2, ATP4B, ATXN7L3, AUP1, BABAM1, BBS9, BCL9,
BHLHA9, BKGD, BSX, C1QTNF8, C2orf80, C6orf89, CA4, CABS1, CACNB1, CALHM5, CALY, CAPG, CASQ2, CATSPER3, CCDC74B, CCDC87, CCL5, CCR8, CD52, CD82, CDH16, CFAP300, CHODL, CHRNA1, CHRNB2,
CLDN34, CLEC20A, CLIC2, CLIC5, COL7A1, COPB1, CTSO, CXorf65, CYGB, CYP2F1, DAD1, DAZAP2, DCST1, DEFB109B, DHTKD1, DNAAF19, DNAAF8, DNAH12, DNASE2B, DVL3, EDAR, EFCAB14, ELK4, ELMOD3, ENDOV,
ENPP5, EPB41L2, EPPIN, FAM163A, FAM181B, FAM209B, FBXO15, FCAR, FCGR3A, FCRLB, FGD1, FLOT1, FNDC8, FOXN4, GAGE10, GALR3, GAS2L2, GBA2, GCOM1, GDPD3, GDPD4, GFI1B, GGN, GJB3, GLIPR1L2,
GLTPD2, GNLY, GPR149, GPR150, GTF3C5, GUCY2D, GYS1, HDGF, HES3, HPR, HSD17B12, HTR3E, HTR5A, IER3IP1, IGFL2, IL12RB1, IL1B, IL1R1, IL32, IMPG2, IQCJ, IRF8, ITK, KASH5, KCNH6,
KHDC1L, KIF12, KISS1, KLRF1, KPNA7, LHFPL7, LIPT1, LMOD3, LOC107986837, LOC122526780, LRRC26, LRRC37B, LRRC38, LRRIQ3, LTB, LY96, MAGED4, MARK4, MCRIP1, MDFIC2, MFF, MFN2, MPIG6B, MROH5, MT1H,
MUC1, MUSK, MUSTN1, MYOM2, NAPSA, NAT2, NEK2, NELFCD, NES, NFKBIZ, NFYA, NIPSNAP3B, NOD2, NOP16, NRG4, NXPE2, OAF, OIT3, ONECUT3, OR13G1, OR14A16, OR2A14, OR2T8, OR51M1, OR6F1,
OSGIN1, OTOP2, OXT, PABPC5, PARD3, PCARE, PCDHA7, PCDHB8, PCOLCE, PDE6C, PDZRN4, PEAR1, PF4V1, PIGZ, PIRT, PKD2L1, PLCH1, PNMA8C, POLD4, POLE, POLR2C, PRKACG, PRR12, PRR15L, PRR22,
PSCA, PTCRA, QTRT1, RAB7B, RAD51D, RAD9B, RASL12, RBFOX3, RESP18, RFNG, RGS22, RHEX, RIC8A, RPA3, SAPCD1, SCRN3, SDF4, SENP1, SERPINE1, SERPINE3, SERTM1, SGMS1, SH2D4B, SHISA3, SLC10A4,
SLC22A13, SLC25A26, SLC37A1, SLC39A13, SMIM17, SNPH, SOWAHB, SOX30, SPDYE2B, SPDYE6, SPINK4, SPINT4, SRGN, SRL, SRSF12, STEAP4, TAS2R46, TBXA2R, TCFL5, TDRD10, TEX53, TF, TLCD2, TLR1, TM4SF4,
TMEM147, TMEM215, TMEM50B, TMEM82, TMEM98, TMIGD2, TMPRSS11A, TNFRSF18, TNS3, TP53I11, TP63, TPSD1, TRMT44, TSHR, TUFM, TXLNB, USP18, VIT, VPS28, VTN, VWF, WDR11, YIPF7, YLPM1, ZCCHC10,
ZEB1, ZNF362, ZNF471, ZNF70, ZNF835

Silenced gene: MCTS1
